# ATM LJP002 BT20 24H:BRD-A90451247-001-01-4:10

Organism: Homo sapiens
Source: KEA3, L1000FWD kinase drug targets library
Content: genes that change under drugs that target the kinase (L1000)

Genes (450):
ABHD4, ACKR3, ACP3, ACP5, ACTG2, ADAM12, ADAM19, ADAMTS5, ADH1B, ADO, AHNAK2, AIP, AK4, AKAP12, ALDH2, ALPK3, AMFR, ANOS1, ANP32E, ANXA5, AOC1, AP3M2, AREG, ARG2, ARHGEF4,
ARRB2, ASPA, ATP2A2, ATP8A1, BABAM2, BAG3, BEX3, BIN1, BST2, BTBD3, BZW2, C3, CA2, CADM1, CALCRL, CALD1, CALM1, CALML5, CAST, CCL18, CCN1, CCT2, CD163, CDC25B, CDC42EP4,
CDH1, CDH11, CDKN2C, CEACAM6, CERS6, CFD, CGRRF1, CHAC1, CHI3L1, CHPT1, CLDN8, CLDND1, CLIC4, CLPTM1, CMAHP, CMPK1, CNDP2, COBL, COL11A1, COL15A1, COL1A2, COL21A1, COL3A1, COL4A3, COL4A5,
COL4A6, CRABP2, CREB1, CSGALNACT1, CSRP1, CSRP2, CSTB, CTBP1, CTPS1, CTSB, CTSS, CX3CL1, CXCL8, CYB5A, CYB5R2, CYCS, CYP1B1, CYP2A6, CYP2J2, CYTL1, DACT1, DDRGK1, DEFB1, DESI2, DHRS7,
DIO1, DKK3, DLC1, DLK1, DNAJB2, DNTT, DRC9, DSP, DUSP3, DUSP6, EBP, ECI2, ECM1, EFS, EGR2, ELANE, EMP1, ENO2, EPN2, EREG, ETS1, F13A1, FAM117A, FBL, FCGR2B,
FERMT1, FGFR3, FHL1, FN1, FOXF2, FOXJ3, FSD1, FUCA1, FZD5, GALNT6, GARRE1, GJA1, GLRX, GLS, GLUL, GNAS, GNG12, GOLM1, GPM6B, GPR171, GPRC5A, GPSM2, GREM1, GRIA2, GRN,
GRWD1, GSTA4, GTF2IRD1, GULP1, GYPC, H1-10, H2AC6, H2BC12, H2BC12L, H2BC5, H2BC9, HADHB, HAPLN1, HBB, HLA-DQA1, HMGB2, HNMT, HOPX, HOXB7, HPRT1, HSP90B1, HSPA1A, HSPA4L, HTRA1, ID1,
ID3, ID4, IDS, IFI44L, IGF1, IGF1R, IGFBP2, IGFBP5, IGHD, IMPA2, INHBA, INSIG1, IPO13, ISG15, IVL, JCHAIN, JUN, KDM5D, KDM6A, KIF14, KLF4, KLK3, KRT17, LANCL2, LAPTM4B,
LDLR, LEFTY1, LHX2, LIMCH1, LMO2, LMO3, LPCAT1, LPXN, LRIG1, LY6D, LY6E, MAFB, MALL, MANF, MAP7, MAPRE2, MAPT, MBNL2, MCUR1, ME1, MEIS2, METTL1, MFAP5, MGP, MID1IP1,
MMP10, MMP9, MN1, MORC4, MOSPD1, MS4A4A, MSRB2, MSX1, MTMR11, MTSS1, MTUS1, MYO6, NAA38, NCALD, NDN, NDP, NEFH, NELL2, NFATC3, NFE2, NFYB, NID2, NKX3-1, NLGN4X, NME1,
NOP56, NPY1R, NQO2, NR0B1, NRN1, NTRK2, OAS1, OAT, ODC1, OPN3, ORC1, OSBPL3, OSR2, OXA1L, P4HTM, PACSIN3, PBX1, PCCB, PCNA, PCOLCE2, PCP4, PDCD6, PDE8B, PDGFC, PDK4,
PDLIM5, PDPN, PDZK1, PFN2, PIKFYVE, PIN1, PITX1, PJA1, PLA1A, PLA2G2A, PLAC8, PLCB4, PLEKHJ1, PLEKHM1, PLPPR1, PLTP, PMP22, PNKP, PNMA1, PPFIBP2, PPP1R3C, PRDX4, PRKCB, PRMT1, PROCR,
PROM1, PRSS2, PRUNE2, PSMD10, PSPH, PTGDS, PTPRO, PTPRZ1, PTX3, PWP1, PXMP2, PYROXD1, RABAC1, RAD51C, RAI14, RANGRF, RARRES1, RCAN2, RETREG1, RFC5, RGL2, RGS1, RGS4, RGS5, RPL39L,
RPS11, RPS6KA1, RRBP1, RREB1, RRP12, RUVBL2, S100A11, S100A12, SCG2, SCGB2A2, SCP2, SCPEP1, SDC2, SERPINA1, SERPINB1, SERPINB3, SERPINB4, SFRP1, SFRP4, SFTPA2, SH3BGRL, SLAMF8, SLC16A4, SLC25A11, SLC25A14,
SLC25A46, SLC26A3, SLC27A2, SLC39A14, SLC39A6, SLC3A1, SLC5A6, SLC6A3, SMYD2, SMYD3, SNN, SNX7, SORL1, SOX17, SOX9, SPAG6, SPON2, SPRR3, SPRY2, SRC, SRPX, STAT4, STC1, STEAP1, STK26,
STK38L, STX1A, SUPV3L1, SVIL, SYBU, SYT1, TAC1, TACSTD2, TANK, TBC1D8, TBL1X, TBX3, TCEAL9, TCF4, TCN1, TCTN1, TENT5C, TFAP2B, TFPI2, TFRC, THAP11, THBS1, THBS4, THY1, TIMM13,
TLCD3A, TM4SF1, TMPRSS4, TNFAIP2, TNFAIP8, TNFRSF12A, TNFRSF1A, TOM1L1, TPD52L1, TPP1, TPPP3, TRD, TRDV3, TRIB3, TRIM28, TRIP6, TSPAN12, TSPAN31, TSPAN7, TSPAN8, TTC39A, TUBB2A, TUBB6, TUSC3, UCHL1,
UGT2B28, USH1C, UTP14A, UVRAG, VCAM1, VDAC1, VEGFC, VGLL4, VLDLR, VOPP1, VPS72, VRK3, WLS, WNK1, WT1, XIST, XPO7, YTHDF1, ZBED2, ZBTB18, ZC3HAV1, ZFP36L1, ZIC1, ZNF217, ZNF423
